Organism: Mus musculus (genes given as human orthologs)
Source: ChEA3 benchmark signatures
Content: genes that go up after a single transcription factor is knocked out, knocked down or overexpressed (GEO study)

Genes (312):
SCIN, GZMB, GZMA, CCNE2, CRELD2, CDC25C, PLIN2, HAVCR2, PLK4, PSMC3IP, CKAP2, FUT7, CDC20, ODC1, HAUS4, EIF4E3, GAS2L3, KCNK6, S100A8, KCNJ15, CCL3, CCL1, CHST15, CCNA2, ESPL1,
TGFB3, F2R, CKS2, SGO2, ACTN2, LGALS3, TCF19, SLCO3A1, SV2C, CCL5, GINS2, CCN2, CELA1, IFITM3, KLRC1, SOAT2, CENPH, IL12RB1, ADAM9, KIF4A, ADGRG5, ZBP1, MELK, CCNB1, HIGD1C,
ESCO2, RAD51, RAD51AP1, TGM2, GMNN, IGHG1, HASPIN, GLRX, MAFG, CENPL, BAIAP3, PRSS16, NCK2, ALCAM, FNIP2, P2RY14, KIF22, CABLES1, KLF12, KIF20A, CDKN3, CENPP, SLC66A3, CASP4, CXCL10,
MREG, KIF18B, PENK, SGK1, LGALS1, PMAIP1, CRYBG2, CST7, DEPDC1, CCR5, LONRF1, CKS1B, CCDC102A, FKBP2, TNFSF9, CRIPTO, AURKB, ECT2, EME1, FABP4, IL18RAP, ITPRIPL2, NEIL3, CEBPB, ISG15,
ANXA1, GPSM2, S100A6, CXCR6, EHD1, ATP8B4, CMPK2, NKG7, E2F8, RAD54L, DPY19L1, SYNE3, STMN1, GADD45G, NEFM, LHFPL6, KCTD12, GGT1, ZFAND4, ARL4A, RUNDC3B, MLF1, SOCS3, CCR2, UBE2C,
RAP2A, PLXDC1, ASF1B, ELL2, GBP6, UAP1, CXCR3, LAIR1, DSG2, TAPBPL, SYTL3, CCL8, MARCKS, STIL, ARNT2, ASB2, CCNE1, SLC52A3, IFITM1, KLRG1, NDC80, JDP2, E2F7, SNAI2, EBI3,
H3C2, PSMB9, CYSLTR2, SLC15A3, CCR1, SGO1, NHSL2, AREG, KLF11, ID2, ARL5A, TPI1, PLAC8, BIRC5, SPC25, PELI2, KIF11, LGALS7, EPAS1, DDIAS, NID2, IRF8, JCHAIN, RFC3, CASP1,
LRR1, GJB2, H2AX, DKKL1, MX1, CCRL2, SEMA4A, IL10, KIF23, PIMREG, CD5L, FABP5, SYCE2, LMNB1, ACOXL, PBK, CKAP2L, TPX2, PIWIL2, SMC2, RRM2, TIPIN, CCNB2, XCL1, EOMES,
DLGAP5, B4GALNT4, MAD2L1, APOBR, RPS6KA6, NEK2, RFC4, MKI67, SPDL1, CENPW, CDKN1A, LIPM, GPR171, CLHC1, UBE2T, PADI2, LIG1, HMMR, SDR39U1, KLRD1, MT1A, IGLC2, CDC6, TBC1D2, RUNX2,
BRIP1, PARP12, IL17RB, PRDM1, JAG1, KNTC1, TBX21, BST2, CDK1, CCNF, CDCA8, CHSY1, CD74, CENPN, TK1, NIBAN2, CLSPN, TTK, RAI14, PLK1, CEP55, CENPI, EDARADD, RAP1GAP2, SGIP1,
SEC24D, KNL1, SPAG5, CACNB4, DYNLT5, BCL3, SLC16A6, DEPDC1B, CASTOR1, GPR160, BUB1, LITAF, IFNG, NCAPG2, MLKL, DDIT4, LILRB4, TNFRSF9, ADAM8, SPC24, NCAPG, FBXO5, TM6SF1, CENPE, RNASE4,
ARHGEF39, IFITM2, ERMN, CDCA5, CD70, ISG20, GCNT1, WLS, HMGB2, UHRF1, CMTM7, ADA, TIRAP, ANG, DSCC1, ARHGAP11A, INSL6, NDRG1, PRC1, IL4, NUF2, SDF2L1, PARPBP, CEMIP2, SEPTIN10,
SOWAHC, ZWILCH, CRISPLD2, FAM20A, NCAPH, NEB, SCPEP1, KRT18, SLAMF7, CDCA2, TRIP13, SHCBP1

Experiment: FOXO1 KO MOUSE GSE40655 CREEDSID GENE 508 UP
